# Relugolix_NCI-H460

Organism: Homo sapiens
Source: Harmonizome dataset Tahoe Therapeutics Tahoe 100M Perturbation Atlas
Set type: drug perturbation
Association: gene-drug perturbation associations by differential expression of gene following drug perturbation
Measurement: gene expression by RNA-seq

Relugolix perturbation in NCI-H460 cell line (Tahoe Therapeutics)

Increased expression (100):
- HSP90B1 (heat shock protein 90 beta family member 1)
- PM20D1 (peptidase M20 domain containing 1)
- CD55 (CD55 molecule (Cromer blood group))
- HSPA5 (heat shock protein family A (Hsp70) member 5)
- KYNU (kynureninase)
- SPAG9 (sperm associated antigen 9)
- FTH1 (ferritin heavy chain 1)
- CXCL8 (C-X-C motif chemokine ligand 8)
- HERC4 (HECT and RLD domain containing E3 ubiquitin protein ligase 4)
- FNDC3A (fibronectin type III domain containing 3A)
- ELL2 (elongation factor for RNA polymerase II 2)
- EEF2 (eukaryotic translation elongation factor 2)
- SMOC1 (SPARC related modular calcium binding 1)
- IGFBP3 (insulin like growth factor binding protein 3)
- DOCK4 (dedicator of cytokinesis 4)
- P4HB (prolyl 4-hydroxylase subunit beta)
- INTS6 (integrator complex subunit 6)
- NR4A2 (nuclear receptor subfamily 4 group A member 2)
- ARIH1 (ariadne RBR E3 ubiquitin protein ligase 1)
- ABL2 (ABL proto-oncogene 2, non-receptor tyrosine kinase)
- HSP90AA1 (heat shock protein 90 alpha family class A member 1)
- NFAT5 (nuclear factor of activated T cells 5)
- EZR (ezrin)
- HILPDA (hypoxia inducible lipid droplet associated)
- PDE10A (phosphodiesterase 10A)
- ZC3HAV1 (zinc finger CCCH-type containing, antiviral 1)
- SMAD2 (SMAD family member 2)
- CTBP2 (C-terminal binding protein 2)
- COPA (coat protein complex I subunit alpha)
- GAPDH (glyceraldehyde-3-phosphate dehydrogenase)
- NUP58 (nucleoporin 58)
- NR4A1 (nuclear receptor subfamily 4 group A member 1)
- AGTPBP1 (ATP/GTP binding carboxypeptidase 1)
- RAB7A (RAB7A, member RAS oncogene family)
- SOD2 (superoxide dismutase 2)
- DYNC1H1 (dynein cytoplasmic 1 heavy chain 1)
- PABPC1 (poly(A) binding protein cytoplasmic 1)
- GRB10 (growth factor receptor bound protein 10)
- P3H2 (prolyl 3-hydroxylase 2)
- CITED2 (Cbp/p300 interacting transactivator with ED-rich tail 2)
- BASP1 (brain abundant membrane attached signal protein 1)
- SQSTM1 (sequestosome 1)
- NR4A3 (nuclear receptor subfamily 4 group A member 3)
- OASL (2'-5'-oligoadenylate synthetase like)
- ERO1A (endoplasmic reticulum oxidoreductase 1 alpha)
- EPHA4 (EPH receptor A4)
- VCL (vinculin)
- NCOR2 (nuclear receptor corepressor 2)
- UBAP2L (ubiquitin associated protein 2 like)
- CTIF (cap binding complex dependent translation initiation factor)
- HSPD1 (heat shock protein family D (Hsp60) member 1)
- MAP7 (microtubule associated protein 7)
- RASSF8 (Ras association domain family member 8)
- RPH3AL (rabphilin 3A like (without C2 domains))
- CNOT1 (CCR4-NOT transcription complex subunit 1)
- MORF4L2 (mortality factor 4 like 2)
- TRIO (trio Rho guanine nucleotide exchange factor)
- FMNL2 (formin like 2)
- OXSR1 (oxidative stress responsive kinase 1)
- PCBP2 (poly(rC) binding protein 2)
- EGR1 (early growth response 1)
- POLR2A (RNA polymerase II subunit A)
- PTPRM (protein tyrosine phosphatase receptor type M)
- ATP1B3 (ATPase Na+/K+ transporting subunit beta 3)
- DNER (delta/notch like EGF repeat containing)
- HSP90AB1 (heat shock protein 90 alpha family class B member 1)
- CHD1 (chromodomain helicase DNA binding protein 1)
- HUWE1 (HECT, UBA and WWE domain containing E3 ubiquitin protein ligase 1)
- RBPJ (recombination signal binding protein for immunoglobulin kappa J region)
- AKAP13 (A-kinase anchoring protein 13)
- TOP1 (DNA topoisomerase I)
- RNF145 (ring finger protein 145)
- HELZ (helicase with zinc finger)
- CALR (calreticulin)
- UBC (ubiquitin C)
- NHS (NHS actin remodeling regulator)
- WAC (WW domain containing adaptor with coiled-coil)
- FBXO11 (F-box protein 11)
- TSC22D2 (TSC22 domain family member 2)
- HNRNPC (heterogeneous nuclear ribonucleoprotein C)
- ATP2B1 (ATPase plasma membrane Ca2+ transporting 1)
- CNOT2 (CCR4-NOT transcription complex subunit 2)
- DYRK1A (dual specificity tyrosine phosphorylation regulated kinase 1A)
- HYOU1 (hypoxia up-regulated 1)
- BHLHE40 (basic helix-loop-helix family member e40)
- GBE1 (1,4-alpha-glucan branching enzyme 1)
- ZNF638 (zinc finger protein 638)
- IRS2 (insulin receptor substrate 2)
- BMP6 (bone morphogenetic protein 6)
- PRKN (parkin RBR E3 ubiquitin protein ligase)
- GARS1 (glycyl-tRNA synthetase 1)
- HYCC1 (hyccin PI4KA lipid kinase complex subunit 1)
- RICTOR (RPTOR independent companion of MTOR complex 2)
- IARS1 (isoleucyl-tRNA synthetase 1)
- KMT2E (lysine methyltransferase 2E (inactive))
- SPTBN1 (spectrin beta, non-erythrocytic 1)
- HNRNPU (heterogeneous nuclear ribonucleoprotein U)
- ABLIM1 (actin binding LIM protein 1)
- ZSWIM6 (zinc finger SWIM-type containing 6)
- KMT2C (lysine methyltransferase 2C)

Decreased expression (100):
EFNA5, GDA, VIM, CYP1B1, TFPI2, TXNRD1, NRCAM, PTPN12, RPS6, NAMPT, MFF, RPS2, ADAMTS6, SRGN, DPP10, PSD3, RPL37A, TGFBI, RPL26, RPS8, TPT1, TM4SF1, MDM2, CDH11, AGAP1,
TFPI, RPL9, RPL31, RPS24, PCBP3, NPM1, PYGL, RPS12, SEMA3A, SERPINE2, FN1, RPS13, PTGR1, PLCB1, RPS23, GPAT3, RGS2, TNPO1, SLC7A2, LAMB1, SERPINB2, AUTS2, SLC25A37, ANK3, RPL36A,
DPYD, ANKRD28, RPL19, PTMA, RPL12, ARHGAP29, OSMR, RPL37, NEK7, TNFRSF19, CALM1, CTSC, RPS29, ZMYND8, GLIS3, TBXT, TMX4, CTSL, AKR1C1, SLC44A1, CFLAR, PGK1, TXNIP, MT2A, SLC16A6,
RPS21, DOCK5, RPS25, PTPN14, CD109, RPS3, SLFN5, LPGAT1, TENM3, VPS13C, BMERB1, UBXN4, DISP1, RPL7, ASPH, SEPTIN10, TOP2A, ATRX, ACTR2, LIN7A, CENPF, RPL11, RPL23, FOXC1, SLC25A5
